# BRD-K00530465

Organism: Homo sapiens
Source: Harmonizome dataset LINCS L1000 CMAP Chemical Perturbation Consensus Signatures
Set type: small molecule perturbation
Association: gene-small molecule associations by differential expression of gene following small molecule perturbation
Measurement: gene expression by L1000 assay

Increased expression (224):
GRK4 NOX4 LINC01565 SETD4 DNAJB12 SHC3 NBEA TRPC1 KYNU TRIB1 ZNF117 MNT CEP68 SMS SGSM2 MAP4K3 AKAP3 GPRC5B CSNK1D CLEC16A DNM1L PLA2G6 GOLPH3 AREL1 KCNJ16
DDRGK1 IQCE DGKD NOC4L B3GNT4 CX3CL1 TNIK CNNM3 EPB41L5 TNFRSF11A ACOX3 FBRS GTF3C1 BMP2 NOVA1 DIO2 SPOCK1 MIR9-1HG SLC16A10 NCF2 AGO2 PCNX2 NRIP1 IPCEF1 CTPS2
GCNT3 SLC37A1 NTRK3 SULT1C2 PRKCA RBM47 CREB5 SYT17 ATP13A1 BAG5 ACP6 PPP3CC PHLPP1 NF2 SEC31B STAU1 HIF1A ADGRL3 PABPC3 CSGALNACT1 CPD ZFP2 CCL1 HKDC1 FZD3
PDK3 INPP5K AGFG1 FOXC1 NEIL1 PDGFRL BRINP2 ABCC1 TXNRD2 SH3GL1 RGS17 AP1G2 ADCY6 BCR NRCAM GOLGA8A EIF3G UBAP2 RABGAP1L GLB1L2 ANKRD1 SIDT1 GFAP INAVA GRIA3
SHLD2 MTMR9 ADO ZFX CLN3 CLSTN2 RPL23AP32 TERF2 PFKP CSPG5 TMPRSS2 NUDT4 MAK NFRKB KRTAP5-9 MARCHF6 RGS6 CPLANE1 AHI1 OXTR ACACA SH3BGRL IRF5 EPCIP CORO7
SMG7 APBA2 SLC7A1 FHIT MAP3K5 RHBDF1 EFEMP1 H2AJ SULT2B1 CDK16 REEP4 ENO2 SFXN3 SPATA6 CPVL PSEN1 STS CCL15 SOBP STARD7 CCDC22 MAN2C1 TBC1D10B PNMA2 SF3A2
MAGI2 XPO6 BRPF1 SLC4A8 DEAF1 STX4 FAM184A LY6G5C ZNF112 ACTMAP SGPL1 LY75 CA5B FRAS1 FHIP2B TRADD UBA1 IER3 RNF40 DZANK1 RNF216 TAF4 PTEN NPY PLEKHB2
ZC2HC1C PPARD SPRING1 CREBL2 FAM174B PGLS BIN3 SOCS6 SLC38A6 FOSL2 POMZP3 RPH3AL RPL10L LINC01963 COQ7 TGFA NOTCH2NLA HGS TMEM164 MAZ IRAK1 EFHD2 ADORA3 KRT33B ZNF37BP
SYTL2 SINHCAF NOP14 P2RX2 NUP210 MAP3K3 B3GAT1 MEPCE KDM5C LUZP4 ENDOG CTNND2 BRINP1 MED14 ZNF208 BCL7A HDAC4 STRADA NLGN3 VPS9D1 INF2 ZBED1 KLHL3 BHLHE40

Decreased expression (255):
MEST, SERPING1, MRPL16, NRG1, BAAT, ERBB3, EMILIN1, ITM2C, CPN2, KLKB1, RASIP1, ADGRA2, OTC, ATG3, FETUB, TMEM14A, AGXT, CD248, C8B, SEM1, ABT1, TES, ITIH1, SCGB2A1, SERPINA6,
FUT1, GSTA1, DNASE2, SNAI2, NAALADL1, F10, CFAP20, PON1, GRHPR, DYSF, NTRK1, SLC27A5, TPRKB, EML2, ATP5IF1, DPM1, CYP2D7, SLC22A1, BHMT2, HAO1, UXT, ADH1A, MAT1A, SLCO1B1, F13B,
BCL2L10, CYP2C9, H2BC9, PPID, TAF12, RPS20, HDHD5, HTR2C, SERPIND1, KIF5B, PRIM2, NDUFB6, CFHR5, SNRNP40, HGF, PSMA2, CALCA, F9, TXNL4B, SDS, CR1, RIOK2, F11, PLSCR1, TFR2,
ATP8A2, GPR88, CPB2, C8A, NID1, MTO1, MYCBP, NDUFS3, BCCIP, SLC10A1, UGT2B15, TFG, SLC35B1, MYH3, MRPL11, MTERF3, SLC38A4, KLHL41, COL3A1, ARL3, CALD1, MAPK14, MRPS22, GLT8D2, NGFR,
CLN5, SDHD, RBM6, CDC6, PRR15L, CD69, PIBF1, GTF2A1, OLFML1, NPM3, ACOT13, HPR, PHF24, SEC62, C2, AKR1C4, FXYD1, CWF19L1, MAGOH, PTPRCAP, COL1A2, DUSP11, CALCB, F2RL3, GGCX,
ORM1, MASP2, NDUFA8, APCS, GYS2, COL15A1, NR1H3, HEPH, STMN3, GLS2, C8G, PSMD5, RPL35, ECI2, SDHB, UBE2S, LMAN2, NOL11, SKAP1, TMPO, SNRPD2, CUL2, COL6A2, PDHB, MPHOSPH10,
LSM1, THAP9-AS1, TBCA, RGS3, SLC35A5, GFOD1, SCGB1D2, MAP9, GADD45A, LAX1, RPL24, C6, NTF3, CALY, ACYP1, GMFG, MBL2, ANKS1A, CYP3A4, CRHBP, SIRT4, SPP2, PDIA4, MRPS15, SSR1,
RWDD3, LPA, SMTN, G6PC1, FXYD3, PCOLCE, APOF, GYPC, PAPSS1, TM2D1, PFDN6, MAST1, SPARC, SCFD1, RTN2, PCYT1A, ISOC2, ANGPTL3, ZNF549, CYP4A11, SERPINC1, CTSF, FCN2, TNNI1, GOLGA5,
CCS, H1-2, TMEM176A, COL6A3, CALR, TEAD3, FGL1, HSPB3, DHFR, PDCD5, NPR3, F2, FOXL2, MED20, YIPF5, TNNC2, OSTF1, GEMIN2, PLG, MRPL22, SERPINA4, SULT2A1, TTC1, MMP26, CYP2J2,
ESD, TFAP2A, OLFML2B, CYP3A43, TTC17, MTX2, AOAH, FCRL2, ACTN3, FTCD, NR1I3, TTN, PCSK6, STAT2, ABCG5, KCNK2, SMYD3, C11orf24, MYOT, NDUFS4, FGF5, NARS2, CYP3A7, ZFP36L2, KRT34,
HIC1, DNASE1L3, CFHR4, IGFBP4, AK2
